Organism: Homo sapiens
Source: Harmonizome dataset CMAP Signatures of Differentially Expressed Genes for Small Molecules
Set type: small molecule perturbation
Association: gene-small molecule associations by differential expression of gene following small molecule perturbation
Measurement: gene expression by microarray

Increased expression (98):
- ACAN (aggrecan)
- ACKR5 (atypical chemokine receptor 5)
- ADRA2B (adrenoceptor alpha 2B)
- APOBEC2 (apolipoprotein B mRNA editing enzyme catalytic subunit 2)
- ATP6AP2 (ATPase H+ transporting accessory protein 2)
- B9D1 (B9 domain containing 1)
- BAZ2A (bromodomain adjacent to zinc finger domain 2A)
- BCL11A (BCL11 transcription factor A)
- BLTP1 (bridge-like lipid transfer protein family member 1)
- BRF1 (BRF1 general transcription factor IIIB subunit)
- C1orf21 (chromosome 1 open reading frame 21)
- CABP2 (calcium binding protein 2)
- CASP2 (caspase 2)
- CATSPERZ (catsper channel auxiliary subunit zeta)
- CCDC85B (coiled-coil domain containing 85B)
- CCL19 (C-C motif chemokine ligand 19)
- CCL23 (C-C motif chemokine ligand 23)
- CCR8 (C-C motif chemokine receptor 8)
- CCRL2 (C-C motif chemokine receptor like 2)
- CD40 (CD40 molecule)
- CFAP69 (cilia and flagella associated protein 69)
- CHRNA6 (cholinergic receptor nicotinic alpha 6 subunit)
- CKMT2 (creatine kinase, mitochondrial 2)
- COL4A1 (collagen type IV alpha 1 chain)
- CPSF1 (cleavage and polyadenylation specific factor 1)
- CR1 (complement C3b/C4b receptor 1 (Knops blood group))
- CTNS (cystinosin, lysosomal cystine transporter)
- CXCR2 (C-X-C motif chemokine receptor 2)
- CYP4B1 (cytochrome P450 family 4 subfamily B member 1)
- EDN1 (endothelin 1)
- EFR3B (EFR3 homolog B)
- FGF18 (fibroblast growth factor 18)
- FRAS1 (Fraser extracellular matrix complex subunit 1)
- GNPTAB (N-acetylglucosamine-1-phosphate transferase subunits alpha and beta)
- GPD2 (glycerol-3-phosphate dehydrogenase 2)
- GPR85 (G protein-coupled receptor 85)
- GREB1L (GREB1 like retinoic acid receptor coactivator)
- HCRTR2 (hypocretin receptor 2)
- HECW1 (HECT, C2 and WW domain containing E3 ubiquitin protein ligase 1)
- HTR4 (5-hydroxytryptamine receptor 4)
- ICAM4 (intercellular adhesion molecule 4 (Landsteiner-Wiener blood group))
- IFI27 (interferon alpha inducible protein 27)
- IFI6 (interferon alpha inducible protein 6)
- IFNA14 (interferon alpha 14)
- IGLJ3 (immunoglobulin lambda joining 3)
- INHBE (inhibin subunit beta E)
- IQCK (IQ motif containing K)
- ITM2C (integral membrane protein 2C)
- KIDINS220 (kinase D interacting substrate 220)
- KIR2DL1 (killer cell immunoglobulin like receptor, two Ig domains and long cytoplasmic tail 1)
- KLF12 (KLF transcription factor 12)
- LAT2 (linker for activation of T cells family member 2)
- LOC100286895 (cell division cycle 27 homolog pseudogene)
- LRRC17 (leucine rich repeat containing 17)
- LSP1 (lymphocyte specific protein 1)
- LY6G6C (lymphocyte antigen 6 family member G6C)
- MAOA (monoamine oxidase A)
- MNDA (myeloid cell nuclear differentiation antigen)
- NCAM1 (neural cell adhesion molecule 1)
- NID1 (nidogen 1)
- NIPAL3 (NIPA like domain containing 3)
- OR1G1 (olfactory receptor family 1 subfamily G member 1)
- OSBPL3 (oxysterol binding protein like 3)
- PHLDB1 (pleckstrin homology like domain family B member 1)
- PIP (prolactin induced protein)
- PLAT (plasminogen activator, tissue type)
- PLCE1 (phospholipase C epsilon 1)
- PON3 (paraoxonase 3)
- PPFIBP2 (PPFIB scaffold protein 2)
- PRF1 (perforin 1)
- PRKCQ (protein kinase C theta)
- PTPN1 (protein tyrosine phosphatase non-receptor type 1)
- RAC2 (Rac family small GTPase 2)
- RIMS1 (regulating synaptic membrane exocytosis 1)
- SAA3P (serum amyloid A3, pseudogene)
- SERPINB8 (serpin family B member 8)
- SERPINB9 (serpin family B member 9)
- SIGLEC7 (sialic acid binding Ig like lectin 7)
- SLAMF7 (SLAM family member 7)
- SLC2A5 (solute carrier family 2 member 5)
- SLC2A9 (solute carrier family 2 member 9)
- SLC7A8 (solute carrier family 7 member 8)
- SNAP25 (synaptosome associated protein 25)
- SNRPN (small nuclear ribonucleoprotein polypeptide N)
- SPARC (secreted protein acidic and cysteine rich)
- SPN (sialophorin)
- SRSF7 (serine and arginine rich splicing factor 7)
- SSX3 (SSX family member 3)
- STS (steroid sulfatase)
- SYDE1 (synapse defective Rho GTPase activating protein 1)
- TBX6 (T-box transcription factor 6)
- TCF25 (TCF25 ribosome quality control complex subunit)
- THPO (thrombopoietin)
- TONSL (tonsoku like, DNA repair protein)
- TRIM3 (tripartite motif containing 3)
- TRMT44 (tRNA methyltransferase 44 homolog)
- XCR1 (X-C motif chemokine receptor 1)
- ZIM2 (zinc finger imprinted 2)

Decreased expression (99):
- ABCA7 (ATP binding cassette subfamily A member 7)
- ACSL4 (acyl-CoA synthetase long chain family member 4)
- AHNAK2 (AHNAK nucleoprotein 2)
- AMT (aminomethyltransferase)
- ANXA2P3 (annexin A2 pseudogene 3)
- AP1S1 (adaptor related protein complex 1 subunit sigma 1)
- APLP1 (amyloid beta precursor like protein 1)
- ASH1L (ASH1 like histone lysine methyltransferase)
- ATAT1 (alpha tubulin acetyltransferase 1)
- BAX (BCL2 associated X, apoptosis regulator)
- BICDL1 (BICD family like cargo adaptor 1)
- C10orf88 (chromosome 10 open reading frame 88)
- C19orf73 (chromosome 19 open reading frame 73)
- C1orf54 (chromosome 1 open reading frame 54)
- C3 (complement C3)
- CALML5 (calmodulin like 5)
- CAMK1 (calcium/calmodulin dependent protein kinase I)
- CBL (Cbl proto-oncogene)
- CCDC121 (coiled-coil domain containing 121)
- CCDC69 (coiled-coil domain containing 69)
- CCP110 (centriolar coiled-coil protein 110)
- CCZ1B (CCZ1B vacuolar protein trafficking and biogenesis associated)
- CDHR2 (cadherin related family member 2)
- CHKB (choline kinase beta)
- CHST11 (carbohydrate sulfotransferase 11)
- CLDN1 (claudin 1)
- CLSTN2 (calsyntenin 2)
- CNTN1 (contactin 1)
- CORO7 (coronin 7)
- CTSF (cathepsin F)
- CYP17A1 (cytochrome P450 family 17 subfamily A member 1)
- CYP2W1 (cytochrome P450 family 2 subfamily W member 1)
- DEF6 (DEF6 guanine nucleotide exchange factor)
- DNAJA4 (DnaJ heat shock protein family (Hsp40) member A4)
- EDAR (ectodysplasin A receptor)
- EHHADH (enoyl-CoA hydratase and 3-hydroxyacyl CoA dehydrogenase)
- EMSY (EMSY transcriptional repressor, BRCA2 interacting)
- ETAA1 (ETAA1 activator of ATR kinase)
- EXOC6B (exocyst complex component 6B)
- F2R (coagulation factor II thrombin receptor)
- FAM120C (family with sequence similarity 120 member C)
- FAM169A (family with sequence similarity 169 member A)
- GADD45G (growth arrest and DNA damage inducible gamma)
- GDAP1 (ganglioside induced differentiation associated protein 1)
- GNA14 (G protein subunit alpha 14)
- GNG4 (G protein subunit gamma 4)
- GPC3 (glypican 3)
- GTF2A1 (general transcription factor IIA subunit 1)
- H1-3 (H1.3 linker histone, cluster member)
- H3C6 (H3 clustered histone 6)
- H4C3 (H4 clustered histone 3)
- HDAC5 (histone deacetylase 5)
- HIRA (histone cell cycle regulator)
- HTR1E (5-hydroxytryptamine receptor 1E)
- IFIT1 (interferon induced protein with tetratricopeptide repeats 1)
- IFT54 (intraflagellar transport 54)
- KIAA0319L (KIAA0319 like)
- KIT (KIT proto-oncogene, receptor tyrosine kinase)
- KPNA5 (karyopherin subunit alpha 5)
- LINC00597 (long independently transcribed non-coding RNA 597)
- LMNB1 (lamin B1)
- MACF1 (microtubule actin crosslinking factor 1)
- MDM4 (MDM4 regulator of p53)
- MMP9 (matrix metallopeptidase 9)
- MRPL41 (mitochondrial ribosomal protein L41)
- MTA2 (metastasis associated 1 family member 2)
- MTNAP1 (mitochondrial nucleoid associated protein 1)
- MX2 (MX dynamin like GTPase 2)
- NEUROD1 (neuronal differentiation 1)
- NFKBIL1 (NFKB inhibitor like 1)
- NKAIN1 (sodium/potassium transporting ATPase interacting 1)
- NPY4R (neuropeptide Y receptor Y4)
- PCDHA6 (protocadherin alpha 6)
- PIP5K1A (phosphatidylinositol-4-phosphate 5-kinase type 1 alpha)
- PORCN (porcupine O-acyltransferase)
- PYCR3 (pyrroline-5-carboxylate reductase 3)
- RAB36 (RAB36, member RAS oncogene family)
- RAB5B (RAB5B, member RAS oncogene family)
- RNF39 (ring finger protein 39)
- RORC (RAR related orphan receptor C)
- RPL10L (ribosomal protein L10 like)
- SERPINB5 (serpin family B member 5)
- SLC38A10 (solute carrier family 38 member 10)
- SPINK4 (serine peptidase inhibitor Kazal type 4)
- STX1A (syntaxin 1A)
- TBC1D2 (TBC1 domain family member 2)
- TCP10L3 (t-complex 10 like 3 (pseudogene))
- TNFSF9 (TNF superfamily member 9)
- TPSG1 (tryptase gamma 1)
- TSPYL2 (TSPY like 2)
- USP20 (ubiquitin specific peptidase 20)
- VPS33A (VPS33A core subunit of CORVET and HOPS complexes)
- ZBTB48 (zinc finger and BTB domain containing 48)
- ZNF492 (zinc finger protein 492)
- ZNF747 (zinc finger protein 747)
- ZNF750 (zinc finger protein 750)
- ZNF76 (zinc finger protein 76)
- ZNF768 (zinc finger protein 768)
- ZNF816 (zinc finger protein 816)

Gene set: etidronic acid-4387
